Set: HIPK2_overexpression_28_GDS4233
Species: Homo sapiens
Database: Harmonizome dataset GEO Signatures of Differentially Expressed Genes for Kinase Perturbations
Study: GDS4233
Link: http://www.ncbi.nlm.nih.gov/geo/query/acc.cgi?acc=GDS4233
Set type: kinase perturbation
Association: gene-kinase associations by differential expression of gene following perturbation of kinase
Measurement: gene expression by microarray

Increased expression (300):
CAV2 GRAMD1C MBOAT2 SPOCK1 GSTM2 RB1CC1 SUSD4 APOOL ANKRD34B ATP11C POLD4 SAMD13 SIRT5 DSG2 COCH FZD3 L3MBTL4 SCN4B CREG1 CRTAP MAFB ARHGAP18 HACD3 MANEAL SNX5
CA2 OMA1 TENT5C ASB18 APOBEC3D DEPDC5 CAMK4 COQ8A FUCA2 KIF18B DMD GALNTL6 GLT6D1 MRM3 DCAF16 RGS7BP FMNL2 PLAAT1 LAGE3 NEIL3 NDUFB10 DCBLD1 PTPRM EXTL1 NUP62CL
PCDH20 SMIM20 ID4 EN2 ELF2 LRRC38 TFAP2A NEFM PKIA PABIR2 SLC66A1 IGFBP6 SLC39A11 WASF3 MORF4L1 FRMPD3 EIF2A TTC19 LAYN TMEM220 SAMD9 NECTIN3 ZDHHC13 INTS14 SCAMP1
LIAS ANO5 ZNF624 ADARB1 MOXD1 MARVELD1 TUSC3 TTC12 APOD ATP5F1C TSPAN12 RNASE8 SSPN CORO2A INTS10 VDAC3 PNMA2 JHY ACAN KLHDC2 RARS2 KLHL29 LPCAT2 TAF7L NUDT14
DNAJC15 UBXN8 PMAIP1 ADAMTS20 INSYN2A SYNJ2BP RAPGEF1 SAMD5 NSMAF IFITM1 SLC16A1 NT5C3B MCOLN2 CALHM5 SNAI2 MANEA OXGR1 CMBL ADAMTS1 C2CD5 ARL6IP5 ARHGAP33 ENPP2 MS4A15 TRIB2
IGBP1 GPBP1 INF2 ADGRA3 FANCI PRNP ADGRL2 POLR2M GK SLC29A1 PLXNB2 METAP1 CHST2 TESMIN BCL2L2 CCDC61 MBTPS2 HSPA1L TMEM181 RETREG2 TACC2 MYO3A FKBP10 CDCA7 TMEM231
RAD21 LBX2 C1R PLCL1 OCA2 NFKBIA ZNF703 PEMT UBB LRRCC1 TDRD5 CDC20B VHL SFXN2 ZNF236 IHH ACADSB CHST14 KIF25-AS1 ID2 C12orf75 TAF9B ST6GALNAC3 MAGEF1 SEPHS2
DLC1 SLC16A14 TMEM25 KIAA1958 MLLT1 COG6 RPS17 HOXD13 NDNF SYNC ANO6 TMEM230 ALG9 MAPKAPK5 TYW3 VAMP8 ATP12A COTL1 RPL13 CPNE3 RHOT1 NLGN1 ARRB1 ITGA8 POMC
SINHCAF SMYD2 TMEM255A CDK13 PXDN TM9SF4 ELMO1 TUT4 RPS26 BNC1 TMEM131L HTRA1 MGC70870 DALRD3 SH3GL3 INTS6L STRADB NANOS1 NRCAM ASB10 PDE7A ARPC1B COL3A1 ATP6V0E1 PRKD3
DHX40 OSGEPL1 FUT8 ABCB6 PLD3 SQLE PPFIA4 ZNF275 POGLUT2 VPS52 PTPRZ1 MIGA1 PPP1CC TFCP2L1 ADGRE2 SYCP1 RFC5 CFAP418 TDRD3 CALML4 CERS6 PIP4K2B SRCIN1 NID2 DPYS
ZBTB44 GHR KCNA3 MAP4K3 JPH3 LINGO1 TMEM219 PABPC1 LINC00965 WDR48 CLVS2 EMC10 SPARC DIPK2A SNORD32A RMDN1 SNCA PLS3 LPAR1 EPS15 FZD7 DERA HSDL1 USH1C IFNGR2
SERTAD2 GLCCI1 PHB2 ZMIZ1 APOC1 PDZRN3 C11orf71 MPPED2 TRAF5 DIRAS1 PCDH9 RAB11FIP2 MATN2 VILL GCM2 PIAS2 NME2 DIXDC1 WDR91 SLC19A2 AGRP CALB1 CD9 CA8 PTGER2

Decreased expression (300):
UFC1 CKAP2 PPP2R2A SMC6 THUMPD2 TBCE SUCLA2 PARP2 MAPK9 RHEB RANBP9 ST7L RAD51C TAB2 GTPBP10 UCHL5 LYSMD3 LDHB PPP1R8 CREBRF PSMC2 BTBD1 EPC1 POLR3C MTRF1L
HEMK2 RFK EXOSC9 CSE1L TPCN2 WAC PPIL4 RSPH4A ARID4A HSP90AA1 SLC30A1 DNAI3 KCTD14 OBI1 KIF18A DNTTIP2 PLEKHF2 RHOQ SMC3 SDF4 MAPDA KIAA0825 TIMM21 ARL13B KIF5B
RIOK3 CCDC30 MRPL35 EXOSC3 PEX3 SCAF4 TRIT1 DDX18 RSRC2 ANKRD13C RBBP8 DONSON CPSF3 METTL6 LCE3B NOP58 YWHAZ TOR1AIP1 ACTR3 TRA2B VAPB C5orf34 CHPT1 SRSF7 CDKN2AIP
ANKRD31 SLC49A3 LOC646813 UBN1 TRIM23 HIF1A ARHGAP5 BBS7 TAX1BP1 FBXO28 ELFN2 C1orf52 HBS1L LPAR2 USP33 YTHDC2 PRKRA ASTL NUCLEOLIN PPIG THAP2 CDKL5 VPS45 ERBIN CASP8AP2
CEP89 CANX DNAJC2 APOA4 ATG4C CSTF3 SON RIT1 LIN37 PGBD1 UPF3B FRMD5 YJU2B TMTC3 PAPOLA PIH1D2 MTBP ZNHIT6 RAD54B TIMCC YTHDF3 PTGES3 HNRNPD ZBTB4 USP15
DR1 ING2 COPS5 LOC613206 DENND1B CSNK1G3 FBXO5 ING3 ZUP1 FBXO11 SFRP5 SEC61A2 RPS6KB1 ASF1A KTN1 ATG3 TRIM67 LACTB PSPC1 H4C1 DDX5 DCUN1D1 PSMD14 KIF20B LTV1
CEP76 CCDC81 IFI44 NCOA4 DNAI4 SH3GL2 EFCAB7 NIFK MOK CNOT2 ASCC3 THUMPD3 FBXO30 TMF1 GALNT9 YIF1B RAB5A ENTPD2 H3C6 MMS22L PPP3CC SLC39A7 FBXL3 SCML4 NAGS
RINT1 MRS2 CSNK1A1P1 MVK SF3B6 EIF4G2 RANBP6 HNRNPH1 PRKRIP1 TRIM35 GUF1 EAPP ZNF620 ZNF197 METAP2 LRRC37B WTAP CD2AP MIS12 PSMD10 CCDC91 CCDC66 DHX15 ABHD18 DNAAF11
WDR47 DEK SFPQ GDAP1 HDX WHAMM UTP15 GKAP1 GTF3C6 ARID4B CEP295 ATP5MC3 IFIH1 ABI1 SRP54 PPP4R3B THAP1 APPBP2 SIX4 MAFG NTRK1 TLK1 CCNH HELQ NUCKS1
DNAH7 KCTD10 DCAF17 NUDT9 CCAR1 FYTTD1 TSKU MYO15A FERRY3 DNAJB6 TEX28 ZNF510 IFT57 PSMC3IP ZC3H15 FARSB UBE2V2 BOD1 MYRIP CELSR3 NCCRP1 TLK2 SMC4 ZNF326 TXNL1
ROCK1 OSCP1 AGTPBP1 VAX1 PICK1 NSUN5 TYW1B NOL8 PSMC1 MRPS31P5 HSPA4L PHF20L1 PPP1R18 TOP2B CCDC181 ZG16 COQ10B YTHDC1 RAB1A MDM2 SCFD1 VEZT TBK1 PKDCC TEPSIN
ZNF398 MCF2L2 YME1L1 CUL5 ZKSCAN8 BRAP WDR53 ZNF410 HOMER3 EIF2B4 CLASP2 RBM26 SACK1A UACA RCOR3 PNPT1 SMARCA5 SKA2 AKIRIN1 EBAG9 TUBA1B MOB1A DNAJB11 RPL23AP82 FLYWCH1
